Organism: Rattus norvegicus
Source: Enrichr library DrugMatrix
Set type: genes differentially expressed in rat or human cells and tissues after a compound
Resource: https://ntp.niehs.nih.gov/drugmatrix/

Up-regulated or higher (326):
St3gal6, Cxcl12, Dnpep, Dab2ip, Tmem11, Clns1a, Cldn3, Itm2c, Irak2, Gadd45a, Napa, Rhoc, Glod5, Lypla1, Amfr, Amacr, Atp5mc2, Atp6v0e2, Tgoln2, Eif4e, Gpx3, Dnaja2, Prdx2, Kmt2b, Fcgrt,
Eif2s2, Tmem252, Atp5mc3, Suclg1, Urod, Lyz2, Ube2b, RGD1565157, Emc3, Id2, Popdc2, C1h11orf58, Psmb4, Glrx3, Ctsl, Aadat, Acaa1b, Tspan8, Vmp1, Eci3, Anp32a, Rbbp7, Aspa, Hspa8, Bkgd,
Cmbl, Hif1a, Hacl1, Cstb, Dars1, Tmem183a, Ankrd13c, Defb1, Tst, Aldh6a1, Calb1, Txnip, Yrdc, Mrpl9, Slco1a1, Erlin1, Tsc22d1, Cndp1, Rab17, Brk1, Crem, Slc22a1, Eif5, Rnaset2, Ldhd,
Slc6a18, Trappc6a, Dnajc15, Stau1, Chd1l, Cdo1, Pah, Sult1c2a, Ugp2, Taf11, Arfip1, Slco1a8, Gbe1, RT1-Da, Ddc, Tmem14c, Dstn, Btg2, Gstm1, Gsta3, Rnh1, Tmem205, Cltrn, Churc1, Med21, Gnpnat1,
Unc50, Pgcka1, B3galnt1, Mrpl53, Epb41l5, Ppfia4, Dgcr6, Slc25a4, Rpl32, Adora3, LOC494529, Gclm, Araf, Cox7b, Gclc, Pmpca, Psmb10, Etnk1, Selenbp1, Rbm3, Bckdhb, Tsku, Ltap1, Pitpnb, Atp5f1c,
Cth, Acaa2, Nedd8, Tfam, Cp, Ran, Atf3, Ndufv2, Nubp1, Echs1, Prkra, Cpeb4, Ephx2, Nfe2l2, Mgst1, Pdcd6ip, Rbis, Ndufa3, Mcrip2, Cyp2e1, Eef1b2, Per1, Rpsa, Fam174a, Dnajc24,
Bcas2, Rbm18, Col4a5, Zfp330, Tmed7, Glul, Gstp1, Comt, Pccb, Ctsf, Psmb7, Urm1, Atp1b1, Cfap20, Ppie, Dus1l, Slc38a2, Dlc1, Herpud1, Ciao2a, G3bp2, Tbca, Arl6ip5, Sar1b, Smagp,
Tbce, Hsd17b10, Cdc50a, Clk4, Cebpd, Macrod1, Nat8f3, Acadl, Dlg1, Igfbp3, Sert1, Acsl4, Gnmt, Ppp1ca, Cyp51, Mgmt, Uhrf2, Nae1, Dao, Park7, Glyatl2, C18h18orf32, Depp1, Btf3, Psmc2,
Pfdn1, Tacr1, Hibadh, Rpl13a, Resf1, Bdh2, Naxd, Fmo3, Ren, Trak1, Serf2, G0s2, Exosc4, Cct2, Ubl3, Psma6, Ndufb8, Bles03, Zfp354a, Ugdh, Ggh, Cib1, Pold4, Acsl3, Nr1h4,
Prodh2, Cxcl11, Klf6, Rpl39, Hspa5, Wfdc2, Psme1, Scoc, Kcna2, Tnfrsf12a, Sub1, Txn1, Il33, Snx5, Trpm7, Rps17, Nifk, Umod, Rab11a, Pfdn5, Odc1, Rps10, Usp3, Ifrd1, Mrpl32,
Mrps7, Pnrc1, Washc3, Nlgn2, Plau, Atp6v0b, Mrpl28, Rarres2, Hopx, Fbxo9, Csgalnact2, Cd74, Ripk4, Cope, Selenof, Psmd6, Pacc1, Arl2bp, Ncbp1, Tpt1, Tpd52l2, Rida, Tyrobp, Adamts1, Acsm2,
Gdi2, Auh, Sertad1, Klk1b3, Cxcl10, Actl6a, Use1, Tsc22d3, Gchfr, Gpbp1, Ndrg1, Txndc12, Ndfip1, LOC690109, Dcn, Nme1, Rpl35a, Tmem223, Pbld1, UGT1A6, Plpbp, Anxa1, Timm10, Ythdf3, Cops4,
Vps25, H1f0, Tagln2, Emb, Cbr4, Rin2, Vwf, Mrps23, Selenoh, Alad, Ces1c, Mylk3, Camk1, Hspe1, Rab11fip5, RT1-DMb, Selenop, Khk, Rps15, Exosc5, Actr10, Nit2, Nit1, Grpel1, Gdf15

Down-regulated or lower (274):
Hk1, Macroh2a1, Pnpla2, S100a1, Mdh2, Slc31a2, Ndufs7, Wbp2, Hao2, Acad8, Ndufa5, Kgd4, Ndufaf8, Nnt, Coa5, Hand1, Thap4, Cuta, Ltbp4, Mrpl18, Gyg1, Rps19, C1qbp, Akr1b1, Agrn,
Psma4, Prxl2b, Fmo1, Prss8, Hsbp1, Tceal9, Ppp1r1b, Egln1, Rps3a, Sgta, Acss2, Rpl10a, Mtor, Clp1, Tsen34, Osbpl9, Igfbp5, Kank1, Stard10, Decr1, Anpep, Immt, Tubb4b, Prkg2, Atp6ap2,
C13h1orf116, Ip6k1, Slc7a12, Tomm22, Pmm2, Bckdk, Sptbn1, Arl8b, Atp5f1d, Gpm6a, Rab29, Serbp1, Tmem50b, Rps6, Apcs, Plbd2, Phpt1, Grhpr, Glyr1, Nrep, Tff3, Snx3, Pyroxd2, Slc25a3, Fh,
Pdgfa, Nid2, Ccdc47, Tmlhe, Prdx1, Ndufb11, Nlrp6, Id3, Nedd4, Cops9, Slc4a4, Fn3k, Plcg1, Bsg, Pck1, Ldhb, Dio1, Ptgds, HIST1H4B, Rpl6, Glb1, Pttg1ip, Tardbp, Espn, Nisch,
Gpha2, Ddit4l, Spp2, Cryab, Mtch2, Fuom, Isyna1, Tubb5, Lrp2, Anapc5, Lamp1, Krt7, Cela1, Hdac6, Timm13, Gabarap, Fth1, Xylt1, Cxxc5, Raly, Slc25a30, Tns1, Cdhr5, G6pc1, Atp5pb,
Ap2m1, Copb2, Atp5mc1, Psmd3, Ddx27, Dynll1, Fxyd2, C13h1orf115, Adam15, Rnasek, Rere, Atp5mf, Slc22a18, Nipsnap1, Ak3, Vdac2, Cyb5a, Dlat, Col4a1, Klc1, Clcnka, Armc10, Dpp4, Glmp, Cisd3,
Xylb, Kctd6, Bex3, Abca2, Skap2, Calm3, Mxd4, Haao, Mdh1, Hcfc1r1, Stmn1, Rab11b, Enpep, Mrps16, Fbln5, Src, Sostdc1, Adss2, Stt3b, Gatm, Egf, Copz1, Vdac3, Maf, Cbs,
Ldhal1, Ibsp, Mavs, Pecr, Coq7, Bpnt1, S100a4, Sdcbp, Cfl1, Osgin1, Hmgn1, Ndufb10, Dusp3, Chd4, Oxa1l, Cltc, Uqcrh, Mpst, Emc10, Perp, Mrpl15, Pgam1, Slc37a4, Smad5, Zfp36l1,
Cycs, Jade1, Shmt2, Mif, Sparc, Psmd2, Pts, Vps29, Gars1, Esd, Marchf6, Pabir1, Gstt3, Cd63, Arid2, Atp5po, Ndufb7, Slc22a12, Prph, Tpp1, Rack1, Fbxw11, RGD1564906, Mrfap1, Mrpl17,
Igsf11, Degs1, Ctbp1, Apoe, Sf3b2, Acta2, Micos10, Ctdsp1, Retsat, Cox5a, Prkar2a, Mtarc2, Stard7, Cdipt, Nr2f6, Rnf5, Cnpy3, Adi1, Scamp2, Akr1a1, Dgkg, Atp6v1a, Septin4, Psmc5, Hmga2,
Slc22a2, Slc25a10, Sumo3, Tacstd2, Msrb2, Rtl8a, Tpcn1, Idh3g, Psph, Rpl29, Psmb3, Rraga, Dst, Rps11, LOC302085, Dnajc9, Tspan3, Stat3, Smim7, Dohh, Crtap, Iah1, Galnt11, Smpd1

Gene set: Sulfadimethoxine-1100 mg/kg in CMC-Rat-Kidney-5d
